# Letermovir

Organism: Homo sapiens
Source: Enrichr library LINCS L1000 Chem Pert Consensus Sigs
Set type: genes differentially expressed after treatment with a drug or compound
Resource: https://maayanlab.cloud/sigcom-lincs/#/Download

Up-regulated or higher (242):
GPX1, ANXA3, GZMA, S100B, DAAM1, TCFL5, SORD, RHOBTB3, LSM5, ZBTB16, EIF5, TCIM, PPL, S100P, CLEC11A, SPARCL1, ANXA1, SLC39A14, THYN1, C7, IFITM3, SCGB2A1, NCOA4, ADK, RPP40,
IRS2, GPM6A, PLP1, HMGA1, CARHSP1, AQP3, KDM5D, ME2, MSX1, RGCC, MAL, HLF, FABP4, TBXA2R, IQGAP2, MYO1B, ADH1B, FCMR, TUBB2A, DAXX, ITM2C, MFAP3L, POLR2I, DLG5, ERMP1,
SRSF6, JPT1, ITGB1BP1, CD83, IGF1, SLC2A3, AKAP12, BAALC, BCAS1, MAP3K5, PCDH9, HTATIP2, FBLN5, CCNG1, SKAP2, FMO2, SLPI, ECM1, SPRY1, PMP2, PEBP1, CLCA4, HSPE1, CAV2, NDRG2,
SCGB2A2, MRPS16, IMPDH2, SELL, LOX, SIRAL2, FABP5, HSPA8, TM4SF1, OLFM1, FGFR3, TRIM36, CD52, TPD52, PROM1, APLP2, CSPG5, EIF1AY, ANXA6, TRIM29, SCG2, PFKL, TRIB2, SLC27A2, GLUD2,
WIF1, CD36, CAMK2N1, PADI2, TGFBR2, NFATC3, RPS4Y1, HAUS4, ABHD5, TBX3, CDKN2C, SLC38A2, RARRES2, DEFB1, HSP90AB1, DDX3Y, NMI, MELK, MAP7, TOM1L1, LMO2, CPA3, PRKCB, GALNT12, NPTXR,
CLEC2B, PEG3, ADIPOQ, CXADR, RGS1, APOA1, HNRNPF, CHI3L2, RPS6KA2, TOX3, ESRP1, NRN1, RPL39L, F8, ECM2, CST7, CRIP2, ABCA8, CLU, ITM2A, ATF3, NFIB, ADH5, PRKCH, LAMA2,
ACOT7, GPM6B, SPTBN1, CAPG, TMPRSS4, HSD11B1, PODXL, TACSTD2, AP1S2, GATA2, CH25H, PALMD, HBB, NPY1R, RSL1D1, RARRES1, MBOAT7, EIF2S3, IDO1, CAPNS1, TMPRSS2, FZD5, MALL, XRCC5, CD69,
ADRA2A, TAF1D, ACTA1, DHRS9, PCDH8, PTCH1, YWHAB, COQ8A, CDC14B, ENPP1, VDAC1, CYP3A4, DIO2, NT5E, FA2H, PIGP, MRPL23, LMO4, MSMB, CRK, GPR37, ITGA6, CCK, ALCAM, HSPA2,
LCP1, FGF13, GLUD1, MUC16, DLK1, GABRP, AZGP1, CFD, RDX, RHOH, NHERF1, CD99, TRH, GDF15, CDC20, ABLIM1, ADH1C, CD34, WFDC1, RBP1, TNNC1, ASPA, STEAP1, SCD, TFPI,
ADAM10, NELL2, GLDC, OXA1L, AK4, PSCA, NKX2-2, FABP7, SORL1, CASP7, SELENOP, HSP90AA1, CDO1, RNF125, GZMK, AHCY, TF

Down-regulated or lower (245):
CISH, THBS1, SQOR, OLFM4, FLRT3, TIGAR, PMM2, PHC2, ENTPD4, CX3CR1, NRIP1, RIN2, TIMP3, SYNDIG1, FAM120A, PDSS1, GPX2, SGCE, SAMSN1, TNFRSF10B, AKT3, TMEM176B, CILP, EFR3A, NR3C1,
GSPT2, JAG1, CASP3, NBPF10, CYP1B1, PTPRE, EYA1, HMGN3, TCF7L1, FBP1, P3H2, PLXNC1, KRAS, UBE2E1, MFAP5, LGALS3BP, STK26, TNFRSF17, PAFAH1B1, SLC7A7, INHBA, FN1, PTPRO, SMAD7, NOTCH2,
BRD4, IGSF3, ADGRE5, SCN3A, PRPF4, GPR88, SPTSSA, DSP, FIS1, PDE4A, RAB31, DMXL2, NBEA, WDR26, PDLIM4, CTBP2, METRN, SOCS2, CCL20, SNX11, BMP2, AP5M1, ZFAND6, PNMA8A, ZFPM2,
AKR1C3, CRTAC1, CHST15, AKR1B10, MINK1, FUBP3, EPS8, MFAP2, C2CD5, PDLIM3, TCIRG1, CTSZ, CTSD, SULF1, IKZF1, LDOC1, BEX4, GJA1, FZD2, MPPED2, ITGBL1, GREM1, ACAN, DIPK1A, ACP5,
MMP2, ACVR1, COL6A3, STIMATE, KCTD12, AMIGO2, LRP5, NRG1, GLS, ROBO1, SLIT2, OPN3, CYP27B1, MMP9, TYMP, PELI1, GPNMB, COL9A2, POSTN, KDM3A, TLR4, DACH1, TPD52L1, TLE4, SLC4A4,
MICAL2, PAM, RTN2, RAP1A, PRDX2, ATP11B, PDGFRL, IPO13, AKR1C1, HTRA1, PANK3, TRIO, TNS1, PCP4, PFKM, AP3D1, CTSK, SULT1C2, TIMM9, FAM13A, CXCL2, LRRC32, CCDC28B, TFRC, TNC,
UCP2, STUB1, SLC38A1, MOGS, PTGIS, AKR1B1, HSPA1A, PFN2, ALOX5, ISYNA1, PDE10A, TNS3, TKTL1, UBR4, SRRM2, BCHE, ALDH2, CA12, TIMP1, STRAP, KIAA0232, DNM1L, CD55, ITGAM, PLXNA1,
ASPN, PEG10, FXYD2, BICC1, SERPINB9, KIF5B, MAGED1, E2F2, CHST2, NEO1, CLINT1, MN1, BCAM, DERA, YME1L1, STK38L, ST3GAL5, PLCB1, COL16A1, DYNLT1, THBS2, SOD3, GEM, PLEKHA5, SPP1,
SRGN, PLEKHM1, OVGP1, LGSN, HOXC10, TRAPPC3, ERBB3, TGFBI, EREG, TBXAS1, SMTN, KAT2B, LMCD1, SERPINE2, FBN2, MGAT2, TIMM22, BMP2K, PDGFD, G6PD, PDGFC, TESC, UCHL1, NCDN, ZNF423,
IGFBP5, UTP3, PAPSS2, MEIS2, ATP2B2, SOS2, NXN, CYCS, NDUFS8, TACC2, DZIP1, FGL2, PYCARD, RRBP1, VCAM1, SH3TC1, EXT1, AKR1C2, KCNMA1, THAP11
